Organism: Homo sapiens
Source: Harmonizome dataset LINCS L1000 CMAP CRISPR Knockout Consensus Signatures
Set type: gene perturbation
Association: gene-gene associations by differential expression of gene A following perturbation of gene B
Measurement: gene expression by L1000 assay

Increased expression (250):
IFI27, IFI6, MX1, IFIT1, SCGB2A1, SCGB2A2, AZGP1, G0S2, CRYAB, NPY1R, HOXC6, CXCL14, CYBA, PROM1, CD36, POLR2D, LY6E, CCN2, APOD, TCN1, PLAAT3, TM9SF3, ECM1, SCGB1D2, CDH2,
LCP1, MBD1, STK10, ASRGL1, SPINK1, TRIM8, ISG15, SERPINA5, DKK1, GRB14, IRF7, TNNT1, GOLGA8H, CHRDL1, DYNLL1, LAMP5, CLEC11A, IFI44L, IFI44, MBL2, ACSL1, IGF1, HERC6, MGLL, IER5,
FBLN5, ARHGAP29, MX2, RRAGD, KRT14, KRT23, MFAP3L, AMOTL2, HSPA1A, ASPN, TNFAIP6, NFATC3, PDLIM2, HOXC10, THBS2, S100A11, GAS1, IFIT3, THBS4, TNIP1, KLK5, DPYSL2, PGAM1, AQP3, SPON2,
ALDH8A1, CTSD, UGCG, PLLP, SORBS2, HTR2B, STK26, ESR1, FLRT3, AKAP12, OAS3, CCNA2, SLC75A1, SGK1, FHL1, KLK11, PABPC4, MSN, SORBS3, MFAP5, MATN2, DEFB1, PDZK1, PERP, LGALS3BP,
PLK1, NR2F2, MTUS1, RAMP1, GABRP, CFH, TAC1, GALNT6, LAMA2, EMP3, TNFRSF10B, HOMER1, VAV3, TXN, COL14A1, OAS2, THBS1, NOTCH2NLA, CLDN10, HERC5, NME5, USP7, LCN2, JMJD1C, SFXN3,
ANXA5, GRAMD1C, RGS4, CALHM2, ARPC1B, PLK2, ADGRG2, BRD2, SRPX, HSPA2, PTEN, CLIC5, RELN, OXTR, BIN1, IL6R, PFKFB3, BBX, UBE2S, PITX3, ADH1B, SPAG16, SNF8, GUSBP3, TIMP1,
TFPI2, KLK10, LTBP2, GSTP1, TFPT, AKAP7, ABHD2, DNAJB14, SEMA5A, IPO13, CLEC3B, SACS, CES1, GOLGA8A, TNNC1, MSLN, KLF2, PDGFRL, PPP1R14B, NPIPB3, SORBS1, CAND2, UCP2, ARPC5L, PECR,
NDUFB8, PHLDA1, INHBA, CTBP2, NAT1, VPS4B, ZBTB20, SAR1A, ABCA8, LSM5, MT1E, GTPBP8, ZNF264, IFIT5, EEF1D, CX3CR1, HSPB8, SMPX, TGFBR3, ANXA9, PELI1, AMIGO2, NDUFS8, VIM, TRIP6,
PRRG1, DACH1, ELK3, CXCL12, ANXA1, OAS1, HMOX1, RABAC1, SNCA, BAD, ATP5F1E, MFHAS1, KDSR, ADIPOQ, ARID4A, RIPOR2, GPX1, RAB11FIP5, DCN, DNAJB4, C7, HS3ST2, MAMLD1, MAFB, OLFML3,
PDLIM5, KMT5B, SLC16A7, HEATR1, FILIP1L, DPT, SEM1, SLC38A1, NPTX2, ADAM8, PSMB8, WWP1, DUSP7, ANKRD11, PLSCR1, ELOVL2, LGALS3, BAG3, IFITM2, FABP4, PDCD4, MBD2, GLYAT, PPP1CA, HIP1R

Decreased expression (248):
CD40, CXCL9, MMP12, ADAMDEC1, CXCL10, ARNT2, MAGEA3, GBP1, SLC16A1, JCHAIN, GZMA, CXCL13, ID1, CXCL11, ID3, CSRP3, CLCA4, EPHB2, IDO1, CPE, C1QA, UGT2B17, SLC6A8, RAD23B, KIF1B,
CDH3, CA2, ANO10, SLC26A3, CNN3, SPTSSA, DLK1, TTC3, CHKB, KCNJ2, RALB, COL4A5, ENO2, FCGBP, FZD5, GAPDH, AIM2, CLCA1, RANBP1, NBL1, ENTPD1, DNAJA3, HHEX, SLC4A1, CHN1,
CHEK2, SI, NLRP2, SMCO4, AKR1B10, MMP9, TAL1, GBP2, PRAME, MEX3D, CAPZB, GPATCH8, DYNLT1, XCL1, CD177, PDE4B, CIAO3, CHST2, HIC2, FABP6, CD2, CD3D, ODC1, RXRA, EZR,
TMEM158, PGD, ABCC4, CD8A, LAMA4, GALNT7, NFE2L3, GZMH, GIMAP5, PSMD10, CCNB1IP1, SLC7A7, AHCYL1, P3H2, MEP1A, C1QB, AKR7A2, KCNK3, MS4A12, GJA1, GABRE, PRDX2, RTN1, FABP1, KIF20A,
MALL, ACP3, ITK, AKR7A3, FUCA1, RAB20, CAMK2N1, EREG, GZMK, IL2RB, LMO3, H1-2, REEP5, GPA33, SLC2A5, AGR2, SPARCL1, CNTNAP2, WASF2, EGLN3, GDI2, PLBD1, PLA2G4A, HACD3, CCR7,
GALNT12, FIG4, SELENBP1, RHOA, TSC22D1, CLCN3, DAZAP2, ZNF395, ZEB1, CXCR4, COL11A1, ZG16, CD53, TMEM135, HMBS, GUCA2A, ALAS2, MYB, GZMB, CD55, APOBEC3B, SLC22A4, AARS1, FOXF1, KRT13,
CDH17, PSIP1, EPHX2, CD48, IRS2, COG7, ITPR1, CD3E, IKBKE, SNX10, KYNU, SLAMF7, RGCC, PEA15, VSIG4, ZNF266, CD38, MAPK1, ROBO1, PAFAH1B1, SNCAIP, DEFA6, YME1L1, ETHE1, TARBP1,
DHRS3, TNFSF4, POU2AF1, GUCY2C, PRKCH, ATG5, ANOS1, IL2RG, KLF1, S100A2, GNA13, APEX1, PMP22, TRIB3, WWOX, PDE8B, MAPKAPK5, EPB41L4B, GPD1L, HUWE1, COL4A6, DNMT3A, STAM, DEFA5, GIMAP4,
LTA4H, SSX1, CCL11, ARG2, BCL11A, OLFM4, TRMT5, MAN1C1, SOD2, MSH2, PTGER4, RARRES1, FOXF2, P2RY13, SNX13, SOX11, PAX5, SRGN, SYNGR3, ST13, BCL11B, AHSP, INHBB, SERPINB9, SORL1,
HK2, RERE, CST7, CYBRD1, SLAMF8, NDRG3, MYO1D, EHBP1, RMND1, NTS, CSGALNACT1, NCKAP1L, SLC25A14, TIA1, CD69, VAMP7, KRT20, SERBP1, SERPINI1, KIF5C, BIRC3, CLEC5A, MARS1

Gene list: RSPO1
R-spondin 1. This gene encodes a secreted activator protein with two cysteine-rich, furin-like domains and one thrombospondin type 1 domain. The encoded protein is a ligand for leucine-rich repeat-containing G-protein coupled receptors (LGR proteins) and positively regulates the Wnt signaling pathway. In mice, the protein induces the rapid onset of crypt cell proliferation and increases intestinal epithelial healing, providing a protective effect against chemotherapy-induced adverse effects. Alternative splicing results in multiple transcript variants. [provided by RefSeq, Apr 2014] (NCBI Entrez Gene Database, 284654)
Link: https://ncbi.nlm.nih.gov/gene/284654
